Organism: Rattus norvegicus
Source: Enrichr library DrugMatrix
Set type: genes differentially expressed in rat or human cells and tissues after a compound
Resource: https://ntp.niehs.nih.gov/drugmatrix/

Up-regulated or higher (258):
Jun, Proc, Cth, Capn15, Chmp5, Katnbl1, Chst10, Pnpla2, Prodh1, Atf3, Hsd17b12, Il1a, Dusp7, Adh1c, Slc10a1, Rhoa, Araf, Serpini2, Abhd8, Cyp2c6, Id2, Adhfe1, Syvn1, Nudt4, Hmgn1,
Serpind1, Hand1, Spcs3, Upb1, Dhrs1, Gck, Anpep, Abcb11, Gda, Cul3, Hectd1, Ei24, Stard7, Cyp3a23-3a1, Hprt1, Popdc2, C5l1, Hp, Bkgd, Cyp1a2, Aldh6a1, Vamp4, Fads1, Ces1c, Coa5,
Enpp3, Apoa2, Fads2, Zfp36, Abi1, Tacr1, Nr0b2, Rrp7a, Kank1, Gucy1b2, Esd, Lypla1, Cltc, Adi1, Cyp1a1, Dusp2, Pck1, Tsc22d1, Larp4b, Cp, Dynlt3, Sult1e1, Shmt2, Slc7a9, Slc40a1,
Ccl6, Avpr1a, Tardbp, Gk, Ubl3, Cdh17, Tmed10, UGT1A6, Apoc1, Bzw1, Psmd11, Slc19a2, Rdh16, Adamts1, Prelid1, Stmn1, Prkd3, Foxa3, Smad5, Prdx1, Slc38a3, Cyp4f6, Gars1, Cyp2c22, Btg2,
Eif4g2, Tpt1, Nqo1, Zfp638, Nedd4, Atp6ap2, Clpx, Anp32a, Glul, Slc39a4, Psmc4, Slpi, Tmem97, Pnrc1, Pmvk, Atosa, Akr1a1, Rai14, Pxmp2, Aadat, Cyb5a, Ghdc, Clcn1, Creg1, G6pc1,
C3, Gstt3, Acp2, Rhot1, Fgf2, Ywhah, Pgrmc1, Tsku, Csad, Asic3, CES5, Pcyt1a, Icam1, Tubb4b, Plk2, Psmd3, Vmp1, Ywhag, Cyp7a1, Ddx27, Rcl1, Ace, Tcp1, Banf1, Papss1,
Sult1a1, Mdh2, Nlgn2, Rbm8a, Arf4, Kcna2, Adra1b, Mtch2, Atp5f1a, Pacsin2, Cyp51, Ubqln1, Sert1, Nop10, Ccdc47, Fetub, LOC302085, Dapk1, Kmt2b, Dnajc9, Akap4, Anp32e, Canx, Gdi2, Sumo3,
Mtarc1, Ergic1, Pgap6, Gadd45a, Ppp1r3c, Pecr, Tgoln2, Apcs, Isca2, Copz1, Nfib, Acta2, Tat, Ehhadh, Tent2, Gclc, Acox2, Tspan31, Gsta2, Degs1, Zfhx4, Vps51, Hrk, Fos, Mrps5,
Rps8, LOC120102456, Adora3, Usp7, Perp, Rnase4, Abtb2, Cisd1, Rad23b, Lgals8, Xpo1, Hmga2, Cpq, Ssr3, Decr1, Insig2, F5, Nipsnap3a, Zfp36l1, Fabp7, Adss2, Tnf, Nptxr, Akr7a3, Cpt1a,
Inhbe, Mgat3, Arl8b, Hadh, Baat, Psma1, Adamtsl4, Psma4, Stbd1, Cyp3a18, Cd74, Usp2, Mif, Reep6, Stmp1, Glod5, Aox1, Alb, Ppp4r3a, Acox1, Pabir1, Ephx1, Hspa8, Acsl3, Hrg,
Clu, Fmo1, Cpeb4, Ugdh, Gstm1, Snw1, Glyatl2, Osgin1

Down-regulated or lower (342):
Abcc2, Abcc6, Acaa2, Acad8, Acadl, Acadm, Acads, Acadvl, Acly, Acsl1, Acy1, Adipor2, Adtrp, Ahcy, Aif1, Ak3, Akr1c14, Akr1d1, Alas2, Aldh3a2, Amacr, Ammecr1l, Anapc11, Ang, Apoa1,
Apoa5, Apoe, Asgr1, Aspg, Atp5mc1, Atp5mc2, Atp5mc3, Atp5mf, Atp5pb, Atp5po, Azgp1, Babam2, Bcas2, Bckdhb, Bola1, Bri3, Bsg, C18h18orf32, C1h11orf58, C1qa, C1qb, C1qc, C4bpa, C4bpb, C5h1orf210,
C9, Ca3, Calm2, Camk1, Ccdc126, Ccnl1, Cd302, Cdc42, Cdc50a, Cdo1, Ces1e, Cfi, Churc1, Ciapin1, Cldn3, Clec4f, Cog2, Col18a1, Comt, Cope, Cops9, Coq9, Cox7a2l, Cox7b, Cpb2,
Cpn1, Crem, Csrp1, Ctla2a, Cycs, Dcxr, Ddc, Dgat2, Dio1, Dlc1, Dpys, Dusp11, Dynll2, Echdc2, Echs1, Eef2, Egfr, Emc3, Exosc4, Fabp1, Fahd2a, Fam98a, Fasn, Fbp1, Fbxo9,
Fcgrt, Fcna, Fgb, Fh, Fmc1, Fmo3, Ftcd, Furin, Gadd45gip1, Gamt, Gckr, Gjb1, Gls2, Gne, Gnmt, Gnpnat1, Grpel1, Gsta3, Hacd2, Hacl1, Hal, Hao2, Hnrnpm, Hoga1, Hsd17b2,
Hsd17b6, HSD3B, Hspb8, Hspe1, Ibsp, Idi1, Ilk, Inmt, Itih3, Itih4, Itm2c, Itpa, Jtb, Kdelr2, Khk, Kynu, Lamtor2, Lamtor4, Lcat, Ldha, Ldhal1, Lias, Lmbrd1, LOC120101643, Lsr,
Ltap1, Macrod1, Macroh2a1, Maob, Mat1a, Mbl1, Mcee, Mgat4b, Mgmt, Mgst1, Mpc1, Mpnd, Mrfap1, Mrpl11, Mrpl15, Mrpl17, Mrpl28, Mrpl32, Mrpl52, Mrpl9, Mrps23, Mrps24, Mrps33, Msmo1, Mst1,
Mtarc2, Mvd, Nap1l4, Naxd, Naxe, Ndufa5, Ndufaf8, Ndufb11, Ndufb5, Ndufb7, Ndufb8, Ndufs7, Ndufv2, Nedd8, Nherf1, Nipsnap1, Nit2, Nme2, Nme3, Nop53, Npc2, Nr1h4, Nrbp2, Nubp1, Nudt16l1,
Oaf, Ostf1, Otc, P4hb, Pawr, Pbld1, Pccb, Pdia3, Pdia5, Pemt, Pfdn5, Pgam1, Pgcka1, Pgk1, Pitpnb, Pklr, Plaat3, Plpp3, Pnpt1, Polr2f, Polr2g, Pon1, Pop5, Ppa1, Ppif,
Ppp1cc, Prdx2, Prdx4, Prodh2, Prph, Psma6, Psmb10, Psmb3, Psmb7, Psmc1, Psme1, Psmg1, Rab29, Rack1, Raly, Rarres2, Rbis, Rbp1, Retsat, RGD1561181, RGD1565157, RGD1565889, Rida, Rnf139, Rnls,
Rpl10, Rpl10a, Rpl12, Rpl23, Rpl32, Rpl39, Rpl6, Rps10, Rps11, Rps15, Rps17, Rps19, Rps20, Rps6, Rpsa, S100a16, Samm50, Sar1b, Scp2, Sdf4, Sdhb, Sdhd, Sds, Selenof, Selenop,
Selenow, Serpina10, Serpina11, Serpina3c, Serpina3m, Serpina3n, Serping1, Slc22a1, Slc22a7, Slc25a30, Slc37a4, Slco2b1, Snrnp25, Snrpel1, Sod1, Sparc, Spp2, Srd5a1, Stac3, Stap2, Stard10, Sub1, SULT1C1, Sult2a1, Swi5,
Tarbp2, Tbca, Timm10, Timm13, Tmbim6, Tmed9, Tmem14c, Tmem176a, Tmem205, Tmem223, Tmem256, Tmem50a, Tprg1l, Tram1, Trappc5, Trappc6a, Trir, Tspan12, Tst, Ttn, Txn1, Tyrobp, Ube2b, Ubl4a, Ugp2,
Ugt2b15, Unc50, Uqcc2, Uqcrc2, Urah, Urod, Use1, Vkorc1, Vps25, Vps29, Vtn, Washc3, Wbp1l, Wfdc2, Ypel3, Yrdc, Zfp260

Gene list: Imatinib-150 mg/kg in Water-Rat-Liver-3d
